Organism: Homo sapiens
Source: Enrichr library LINCS L1000 Chem Pert
Set type: genes differentially expressed after treatment with a drug or compound
Resource: https://clue.io/

Up-regulated or higher (8):
PRKCI, ARL2BP, HSPG2, KRT16, ALOX5AP, HOXB8, ASAP3, DLEC1

Down-regulated or lower (6):
DOCK9 MAPKAPK2 DLK2 P2RY13 SCP2 MOG

Gene set: CPC001 VCAP 6H-phtpp-10.0
